Tivantinib
Homo sapiens, Enrichr library LINCS L1000 Chem Pert Consensus Sigs

Set type: genes differentially expressed after treatment with a drug or compound
Resource: https://maayanlab.cloud/sigcom-lincs/#/Download

Up-regulated or higher (240):
ABCG1, ACTC1, ACTN1, ACTN4, ADORA2B, ALCAM, AMIGO2, AMZ2, ANP32B, ANPEP, ANXA1, ANXA3, AREG, ARHGAP45, ARL4A, ATP5IF1, AURKA, AXL, AZGP1, BCAT1, BIRC2, CA2, CAB39, CAP1, CAV1,
CAV2, CAVIN1, CCDC47, CCDC59, CCDC86, CCN1, CCNB2, CCND1, CD14, CD44, CD53, CDA, CDC123, CDC20, CDC42EP3, CDCP1, CDKN1A, CKS2, CLIC1, COCH, CORO1C, COTL1, COX4I1, CRELD2, CXCL1,
CXCL2, CXCL3, CXCL8, CYTL1, DDX10, DDX39A, DEPDC1, DIRAS3, DKK1, DLC1, DLK1, DNAJC2, DNAJC7, DNASE1L3, DPH2, DRAP1, DUSP4, EBNA1BP2, ECPAS, EIF5B, ELK3, EMC8, EMP3, EPHA2, ETF1,
FGF13, FHL2, FJX1, FLNA, FNBP1, FOSL1, FSCN1, FXYD5, GADD45A, GAL, GATAD2A, GLIPR1, GMFG, GNA11, GPM6A, GPM6B, GPRC5A, GPRC5B, GRB14, HACD1, HIGD1A, HPCAL1, HSPA4L, ID1, IER3,
IER5, INPP1, ITGA3, ITGA5, ITGA6, JCHAIN, JMJD6, JUN, KCNN4, KIF14, KIF20A, KIF23, KPNA2, KPNA4, KRT14, KRT17, KRT18, KRT5, KRT81, KYNU, LAMC2, LEFTY1, LIMS1, LOXL2, LPXN,
LRRC59, LSM5, LSM7, LTF, MALL, MAP7D1, MFSD12, MGLL, MICAL2, MMP9, MOK, MPHOSPH6, MRPL22, MT1E, MT1F, MT1G, MT1H, MT1HL1, MT1X, MT2A, MTIF2, MYBL1, NACC2, NANS, NELL2,
NETO2, NMU, NNMT, NOP16, NPM3, NPTX2, NRIP3, NT5E, ODC1, OLFM4, OXTR, P3H2, PADI2, PDGFA, PDGFC, PFDN2, PHLDA1, PHLDA2, PIP, PLAC8, PLAUR, PLEK2, PLK1, PLK2, PNO1,
PODXL, PRKCB, PRNP, PRPF4, PSMA7, PSMB7, PSMD12, PSMD9, PTX3, PWP1, RAD23B, RAP2B, REEP5, RELB, RGS10, RIN3, RND3, RPL26L1, RPL36AL, RPS27L, RUBCNL, RUNX3, S100A2, SATB2, SDC2,
SEC61B, SEC62, SERPINE1, SERPINE2, SH2B3, SLC39A8, SLC7A5, SLPI, SMTN, SMURF2, SNAPC1, SNRPF, SOX9, ST6GAL1, STEAP3, STK10, STK17A, STOM, TBC1D2, TEX10, TGFB1, TGFBI, TIGAR, TIMM13, TIMP1,
TMEM158, TNFRSF12A, TPM1, TRAPPC3, TRIM14, TRIP6, TUBA4A, U2AF1, UBE2S, UROD, USP7, WDR1, WWC1, ZMYND8, ZYX

Down-regulated or lower (248):
ACADVL, ADH1B, AEBP1, AGR2, AKR1B10, AKR1C1, AKR1C3, AKR7A2, AKR7A3, ALDH1A1, ALDH2, ALDH6A1, ANG, ANK2, APLP2, APOL1, ASCL1, ASPN, ATAD2, ATP1B1, B4GALT5, BACH2, BCAT2, BICC1, BTG1,
C1QTNF3, CADM1, CALCA, CASP2, CBX5, CCN3, CCNE2, CCNG2, CD36, CD99, CDC45, CDH11, CDK1, CDK2, CHEK2, COL11A1, COL14A1, COL3A1, COL5A2, COPS7A, CPD, CPQ, CRIP1, CST3, CTSK,
CXCL10, CYB5A, DACT1, DBI, DCN, DDR2, DDX11, DEPP1, DICER1, DNAJB1, DPP4, DTL, ECHDC2, ECM2, EMX2, ENO2, ENPP2, ERBB3, EVC, FANCG, FBLN1, FGG, FIS1, FMO2, FMOD,
FRY, FZD4, GAS1, GATM, GCH1, GINS1, GJA1, GLUD1, GLUD2, GLUL, GOLGA7, GPC3, GPNMB, GSTA4, GULP1, HADH, HBB, HBP1, HELLS, HILPDA, HMGCS1, HNMT, HNRNPH2, HOXA5, HOXC6,
HSPA1A, HSPA6, IDH1, IFI44L, IFI6, IGFBP2, IMPA2, INSIG1, IRF9, ISLR, ITM2B, KCNE4, KDELR3, KDM5D, KLHL21, KRAS, KRT19, LACTB2, LAMP2, LAMP5, LBH, LGR4, LGR5, LUM, MAGED1,
MAP1A, MARCKSL1, MBP, MCM2, MCM3, MCM5, MCM6, MDFIC, MDK, MELK, MFAP4, MFAP5, MGP, MMP11, MOAP1, MTMR11, MXRA5, MYH10, NCOA2, NID2, NISCH, NIT1, NNT, NOP53, NPIPB3,
NREP, NUSAP1, OAT, OGT, OMD, PBXIP1, PCLAF, PCNA, PCSK5, PDGFD, PDGFRA, PDGFRL, PDIA6, PDZRN3, PFKL, PFKM, PGD, PGM1, PHGDH, PHKA2, PKD2, PLCXD1, PLTP, PMM1, PPP1R3C,
PRDX2, PRKDC, PSAP, PTGIS, PTP4A3, QPCT, RAB25, RAB2A, RAD51AP1, RARRES2, RBBP4, RECK, RGS5, RHOBTB1, RHOBTB3, RNMT, RPL10, RRM2, RUFY3, SC5D, SELENOP, SERPINB3, SERPINB4, SERPINF1, SFRP4,
SFTPA2, SHOX2, SKP2, SLC16A4, SLC25A1, SLC25A6, SMCO4, SOD2, SPINK1, SPON1, SPON2, SRC, SSPN, SST, TENM4, THBS2, TM7SF2, TMED10, TMEM106C, TMEM14A, TMEM97, TNFSF10, TOMM70, TOP2A, TOPBP1,
TSC22D3, TSPAN8, TUBB, TUG1, TXNIP, TYMS, UBE2A, UBE2C, UBR7, UCP2, UNG, VCAM1, VLDLR, VPS72, WEE1, WSB1, YPEL1, ZBED1, ZDHHC13, ZEB2, ZNF117, ZSCAN18, ZWINT
